Silenced gene: PRDM8
Species: Homo sapiens
Database: CM4AI KOLF21J CRISPRi Gene Perturbation Atlas, Harmonizome

Up-regulated genes (211):
HECTD3, GUCY2F, B3GNT6, CHST5, RGS3, MT1M, MAGEA2B, RASGRP3, TRAT1, ENTPD3, CELA3B, SPATS1, CPM, ITGBL1, TMEM191B, HS6ST3, AADACL3, SAG, GNA15, OTOS, CSTL1, SLITRK6, THSD4, ANXA9, GYPE,
RTN4RL1, PAX3, LYNX1, TRPM1, PALMD, DEFB124, RAB36, SLC46A3, OR1B1, CFLAR, GAA, ICAM5, RACK1, LGALS4, NR4A3, PRDM7, CHRNB2, MESP1, NKX6-2, C11orf91, GEMIN8, KCNAB3, TRPC5OS, ROBO4, GSTA5,
VWA7, PSMG2, H2BC1, C1orf162, RUNX3, SETD1B, GFI1B, GDPD4, ELOA2, LCNL1, CCDC17, BDKRB2, KHDC1L, ARL1, WDR93, PEG10, PRKAA2, SBSN, CLIP4, ADGRG3, CD3E, PLA2G12B, TMEM119, ZC3H12D, RSAD2,
OR10A6, CLPSL1, ADAMTS18, ADGRE3, DSG1, GLUD2, ESM1, CPLX1, SDR16C5, MYBPC3, DCST2, GYS2, SFRP4, EDDM3A, CALHM3, TPPP2, RIGI, PHACTR3, GOLGA8N, FZD1, AZGP1, TBX15, NUPR1, MAGED4, SWT1,
ZSCAN5B, NLRP5, FGF7, GOLGA8R, CIROZ, PRSS22, MEFV, TAB1, ANXA1, THAP7, BTNL9, TNS4, CLDN34, THUMPD1, FSHR, SHE, SLC45A1, NDRG1, PDCD7, MAP3K7CL, PI16, TMA7, CIMAP2, KCNJ9, GC,
AVP, PRELP, LRRC74B, SPATA31H1, LENEP, SIRPG, ACTL10, CENPK, LRRC31, PDIA2, GPR68, TUBA3D, GALR2, LAMP2, GPR52, SPI1, GSC2, UPK1B, OR2AG1, MYADML2, TPTE, ATP6V1C2, SMYD1, FOXP3, CLCF1,
TXNDC12, TNNI3K, CHRND, C18orf63, TWIST1, TCF21, NR5A1, PCDHA8, GRIN3B, SNX16, MRPS2, STAP2, AMH, MB, MEPE, ABCA4, RRAD, PRL, MLANA, TMEM64, FGF6, ERAP2, PI15, TUBB2A, IL22RA1,
NT5E, BHMT2, GPR146, GDF9, PAX5, GLYATL3, IGFL2, NYX, ANKRD62, CYP3A7, TMEM45B, B4GALNT2, GPA33, AGBL4, DRD3, TFEC, THSD1, ABCA10, GAN, PROK1, MYF6, UGT2B17, COPZ2, SMIM45, ATP1A4,
GOLGA6A, ATP13A4, H2BK1, IRX4, LCAT, ALDH1A1, BMERB1, ERVW-1, NECTIN4, KCNC2, CDH22
